# racecadotril-1782

Organism: Homo sapiens
Source: Harmonizome dataset CMAP Signatures of Differentially Expressed Genes for Small Molecules
Set type: small molecule perturbation
Association: gene-small molecule associations by differential expression of gene following small molecule perturbation
Measurement: gene expression by microarray

Increased expression (97):
ABCC6, ABHD2, ACTC1, AFG2B, AIF1, APOM, ARHGAP1, ARID4B, ARVCF, ATXN2L, BAIAP2, CA5BP1, CADM3, CCDC33, CD5, CEACAM3, CHN2, CLDN6, CLTA, COPS6, CRMP1, CTNS, CYB561, DCAF1, EFNB3,
ELMO2, FAM153A, FAM89B, FBXL15, FBXL18, FNDC3A, GALR3, GATA2, GCDH, GNA11, GTF3C5, H2AC17, H2BC10, HDGFL3, HIPK2, HSPB6, HTR6, ITGB5, KCNJ5, KIF3C, KIF5A, LAIR2, LILRB3, MAGED2, MBTD1,
MED18, MOB3B, MTRF1L, MYO9B, NADK, NDRG2, NLRP3, NOP16, NTRK3, OTULINL, OVGP1, PARM1, PARP16, PCDH17, PIK3IP1, PKIG, POLD4, POMT1, PPP6R2, PSMD11, PTPA, RDH11, RGS12, RNASE1, RPL18,
RPS9, S1PR4, SCARB2, SLC11A1, SLC45A2, SLC50A1, SLC7A9, SMPD1, STAP2, SUPT7L, TEX2, TOP3A, TRADD, TRBC1, TRIM66, TRMT61A, TSC22D3, TSR2, UBE2NL, YTHDC1, ZNF185, ZNF764

Decreased expression (99):
- PCNA (proliferating cell nuclear antigen)
- CA2 (carbonic anhydrase 2)
- SLC25A40 (solute carrier family 25 member 40)
- RARS1 (arginyl-tRNA synthetase 1)
- TMBIM4 (transmembrane BAX inhibitor motif containing 4)
- GPR183 (G protein-coupled receptor 183)
- PES1 (pescadillo ribosomal biogenesis factor 1)
- NUDT1 (nudix hydrolase 1)
- FCGR2B (Fc gamma receptor IIb)
- TOE1 (target of EGR1, exonuclease)
- FPGS (folylpolyglutamate synthase)
- WDR3 (WD repeat domain 3)
- KIZ (kizuna centrosomal protein)
- NIPSNAP2 (nipsnap homolog 2)
- LACTB2 (lactamase beta 2)
- LANCL2 (LanC like glutathione S-transferase 2)
- CS (citrate synthase)
- ZNF573 (zinc finger protein 573)
- CDKN1A (cyclin dependent kinase inhibitor 1A)
- SMNDC1 (survival motor neuron domain containing 1)
- AVEN (apoptosis and caspase activation inhibitor)
- HSPE1 (heat shock protein family E (Hsp10) member 1)
- EPS8 (EGFR pathway substrate 8, signaling adaptor)
- SMAD7 (SMAD family member 7)
- NMB (neuromedin B)
- CDK8 (cyclin dependent kinase 8)
- ERCC3 (ERCC excision repair 3, TFIIH core complex helicase subunit)
- HARS1 (histidyl-tRNA synthetase 1)
- ANKZF1 (ankyrin repeat and zinc finger peptidyl tRNA hydrolase 1)
- ZWINT (ZW10 interacting kinetochore protein)
- CNP (2',3'-cyclic nucleotide 3' phosphodiesterase)
- CARHSP1 (calcium regulated heat stable protein 1)
- VPS54 (VPS54 subunit of GARP complex)
- PIP5K1C (phosphatidylinositol-4-phosphate 5-kinase type 1 gamma)
- USP5 (ubiquitin specific peptidase 5)
- FABP5 (fatty acid binding protein 5)
- DECR2 (2,4-dienoyl-CoA reductase 2)
- FBXO5 (F-box protein 5)
- CDK9 (cyclin dependent kinase 9)
- PDHX (pyruvate dehydrogenase complex component X)
- TOPORS (TOP1 binding arginine/serine rich protein, E3 ubiquitin ligase)
- ENTREP3 (endosomal transmembrane epsin interactor 3)
- H2AC25 (H2A clustered histone 25)
- TOM1L1 (target of myb1 like 1 membrane trafficking protein)
- P2RX5 (purinergic receptor P2X 5)
- DERL1 (derlin 1)
- CDR2 (cerebellar degeneration related protein 2)
- CAPN15 (calpain 15)
- HOMER1 (homer scaffold protein 1)
- BCL10 (BCL10 immune signaling adaptor)
- CDCA3 (cell division cycle associated 3)
- UBE3C (ubiquitin protein ligase E3C)
- LAS1L (LAS1 like ribosome biogenesis factor)
- RESF1 (retroelement silencing factor 1)
- PAQR3 (progestin and adipoQ receptor family member 3)
- NCAPH (non-SMC condensin I complex subunit H)
- RIC8B (RIC8 guanine nucleotide exchange factor B)
- SNX6 (sorting nexin 6)
- PXMP2 (peroxisomal membrane protein 2)
- ENO2 (enolase 2)
- DHX8 (DEAH-box helicase 8)
- IRF7 (interferon regulatory factor 7)
- TWF2 (twinfilin actin binding protein 2)
- AGPS (alkylglycerone phosphate synthase)
- DMTF1 (cyclin D binding myb like transcription factor 1)
- JOSD1 (Josephin domain containing 1)
- ZSCAN9 (zinc finger and SCAN domain containing 9)
- MFSD12 (major facilitator superfamily domain containing 12)
- SUCLG1 (succinate-CoA ligase GDP/ADP-forming subunit alpha)
- ZNF586 (zinc finger protein 586)
- EOLA1 (endothelium and lymphocyte associated ASCH domain 1)
- NDUFA3 (NADH:ubiquinone oxidoreductase subunit A3)
- DNAJA2 (DnaJ heat shock protein family (Hsp40) member A2)
- ABCD3 (ATP binding cassette subfamily D member 3)
- AUP1 (AUP1 lipid droplet regulating VLDL assembly factor)
- HSPA5 (heat shock protein family A (Hsp70) member 5)
- HOOK2 (hook microtubule tethering protein 2)
- SNX10 (sorting nexin 10)
- BAHD1 (bromo adjacent homology domain containing 1)
- YARS2 (tyrosyl-tRNA synthetase 2)
- YJU2B (YJU2 splicing factor homolog B)
- WDR82 (WD repeat domain 82)
- DNAJB6 (DnaJ heat shock protein family (Hsp40) member B6)
- PDSS2 (decaprenyl diphosphate synthase subunit 2)
- MOSPD3 (motile sperm domain containing 3)
- PPARG (peroxisome proliferator activated receptor gamma)
- TTC27 (tetratricopeptide repeat domain 27)
- NEK11 (NIMA related kinase 11)
- CD9 (CD9 molecule)
- PPP2R5E (protein phosphatase 2 regulatory subunit B'epsilon)
- CD302 (CD302 molecule)
- TMEM45A (transmembrane protein 45A)
- PCDHGB5 (protocadherin gamma subfamily B, 5)
- TMEM53 (transmembrane protein 53)
- NOP10 (NOP10 ribonucleoprotein)
- YEATS4 (YEATS domain containing 4)
- PRPF39 (pre-mRNA processing factor 39)
- TOMM22 (translocase of outer mitochondrial membrane 22)
- CFAP20 (cilia and flagella associated protein 20)
